Gene set: Vilanterol_NCI-H460
Species: Homo sapiens
Database: Harmonizome dataset Tahoe Therapeutics Tahoe 100M Perturbation Atlas
Description: Vilanterol perturbation in NCI-H460 cell line (Tahoe Therapeutics)
Set type: drug perturbation
Association: gene-drug perturbation associations by differential expression of gene following drug perturbation
Measurement: gene expression by RNA-seq

Increased expression (100):
TPT1, CD55, RPS12, PITPNC1, PDE4D, PM20D1, RPS6, RPL26, RPS8, RPS3, SPTBN1, DYNC1H1, GBE1, RPL37A, SQSTM1, FMNL2, NAP1L1, BZW1, SH3KBP1, ESYT2, COL8A1, PRELID2, MAML3, KYNU, RPS2,
ENO1, FNDC3A, HSP90B1, RPS17, EEF2, INHBA, ITGA2, RPS27, MAP7, HERC4, RACK1, INTS6, WSB1, RPL31, RPL9, RABGEF1, IMMP2L, RAD51B, RPL37, XYLT1, RPL12, TNFAIP3, RPS27A, SMAD2, RPL11,
ADARB2, NR3C1, STC1, SMOC1, RAB3B, CTBP2, EIF1, DNER, SERPINE2, AKAP12, DENND1A, PRKN, ZNF638, BNIP3L, SET, SFTPA2, NFAT5, DPP10, PTPRM, NFE2L1, PPP1R3C, NT5C2, ZSWIM6, OXSR1, ARHGAP5,
SVIL, ABL2, RPL36A, RPL35A, CSNK1A1, DNAJC5, NEDD4L, MMAB, MACF1, AGTPBP1, RSL1D1, CDK13, DSCAM, RPL34, RORA, RPS29, RPS24, RPL18, SLC2A3, IRS2, RPL4, CHL1, AHNAK, KDM7A, MAF

Decreased expression (100):
- CDH11 (cadherin 11)
- GDA (guanine deaminase)
- TXNRD1 (thioredoxin reductase 1)
- TMSB10 (thymosin beta 10)
- GAPDH (glyceraldehyde-3-phosphate dehydrogenase)
- ASPH (aspartate beta-hydroxylase)
- IGFBP3 (insulin like growth factor binding protein 3)
- FTH1 (ferritin heavy chain 1)
- SPOCK1 (SPARC (osteonectin), cwcv and kazal like domains proteoglycan 1)
- PTMA (prothymosin alpha)
- SMYD3 (SET and MYND domain containing 3)
- PLCB1 (phospholipase C beta 1)
- SLC7A11 (solute carrier family 7 member 11)
- EFNA5 (ephrin A5)
- NRCAM (neuronal cell adhesion molecule)
- SEMA3A (semaphorin 3A)
- FNDC3B (fibronectin type III domain containing 3B)
- RBMS3 (RNA binding motif single stranded interacting protein 3)
- FN1 (fibronectin 1)
- EPB41L3 (erythrocyte membrane protein band 4.1 like 3)
- MYOF (myoferlin)
- ATP5F1B (ATP synthase F1 subunit beta)
- RTN4 (reticulon 4)
- MFF (mitochondrial fission factor)
- NAMPT (nicotinamide phosphoribosyltransferase)
- RTN1 (reticulon 1)
- P4HB (prolyl 4-hydroxylase subunit beta)
- SRGAP1 (SLIT-ROBO Rho GTPase activating protein 1)
- SAMD4A (sterile alpha motif domain containing 4A)
- LAMB1 (laminin subunit beta 1)
- PTPN12 (protein tyrosine phosphatase non-receptor type 12)
- PCBP2 (poly(rC) binding protein 2)
- TFPI2 (tissue factor pathway inhibitor 2)
- PHLDA1 (pleckstrin homology like domain family A member 1)
- TBXT (T-box transcription factor T)
- TRIO (trio Rho guanine nucleotide exchange factor)
- HSPD1 (heat shock protein family D (Hsp60) member 1)
- PABPC1 (poly(A) binding protein cytoplasmic 1)
- CENPF (centromere protein F)
- SCD (stearoyl-CoA desaturase)
- PALLD (palladin, cytoskeletal associated protein)
- CD109 (CD109 molecule)
- LIMCH1 (LIM and calponin homology domains 1)
- POTEF (POTE ankyrin domain family member F)
- NEK7 (NIMA related kinase 7)
- PSD3 (pleckstrin and Sec7 domain containing 3)
- ADGRD1 (adhesion G protein-coupled receptor D1)
- CRIM1 (cysteine rich transmembrane BMP regulator 1)
- YBX1 (Y-box binding protein 1)
- TFPI (tissue factor pathway inhibitor)
- PBX1 (PBX homeobox 1)
- OSMR (oncostatin M receptor)
- DPYD (dihydropyrimidine dehydrogenase)
- PFN1 (profilin 1)
- FTL (ferritin light chain)
- CTSC (cathepsin C)
- RASSF8 (Ras association domain family member 8)
- COL5A2 (collagen type V alpha 2 chain)
- CXCL1 (C-X-C motif chemokine ligand 1)
- HNRNPA1 (heterogeneous nuclear ribonucleoprotein A1)
- KMT2C (lysine methyltransferase 2C)
- POLR2A (RNA polymerase II subunit A)
- CXCL8 (C-X-C motif chemokine ligand 8)
- BSG (basigin (Ok blood group))
- PTEN (phosphatase and tensin homolog)
- MAML2 (mastermind like transcriptional coactivator 2)
- EGR1 (early growth response 1)
- S100A6 (S100 calcium binding protein A6)
- SERPINB2 (serpin family B member 2)
- VMP1 (vacuole membrane protein 1)
- ENAH (ENAH actin regulator)
- TAX1BP1 (Tax1 binding protein 1)
- NPAS2 (neuronal PAS domain protein 2)
- HLA-A (major histocompatibility complex, class I, A)
- TSC22D2 (TSC22 domain family member 2)
- LDHA (lactate dehydrogenase A)
- MSN (moesin)
- AKT3 (AKT serine/threonine kinase 3)
- PKM (pyruvate kinase M1/2)
- GPRC5A (G protein-coupled receptor class C group 5 member A)
- GLIS3 (GLIS family zinc finger 3)
- NDUFV2 (NADH:ubiquinone oxidoreductase core subunit V2)
- ADAM9 (ADAM metallopeptidase domain 9)
- MAP1B (microtubule associated protein 1B)
- SRPK2 (SRSF protein kinase 2)
- PRRC2C (proline rich coiled-coil 2C)
- BCAS3 (BCAS3 microtubule associated cell migration factor)
- MGAT5 (alpha-1,6-mannosylglycoprotein 6-beta-N-acetylglucosaminyltransferase)
- AKR1C1 (aldo-keto reductase family 1 member C1)
- ITGB1 (integrin subunit beta 1)
- NCAM2 (neural cell adhesion molecule 2)
- SREK1 (splicing regulatory glutamic acid and lysine rich protein 1)
- GSK3B (glycogen synthase kinase 3 beta)
- ASH1L (ASH1 like histone lysine methyltransferase)
- PCBP3 (poly(rC) binding protein 3)
- CSRP1 (cysteine and glycine rich protein 1)
- ANK3 (ankyrin 3)
- TPM4 (tropomyosin 4)
- TUBA1B (tubulin alpha 1b)
- EIF4A1 (eukaryotic translation initiation factor 4A1)
